Organism: Homo sapiens
Source: Harmonizome dataset CMAP Signatures of Differentially Expressed Genes for Small Molecules
Set type: small molecule perturbation
Association: gene-small molecule associations by differential expression of gene following small molecule perturbation
Measurement: gene expression by microarray

Increased expression (98):
ABAT, ABCA4, ACE, ALDH6A1, AREG, ASTN2, BTF3P11, CD84, CHI3L2, CTNND2, CYP3A5, DKK3, DKKL1, DNAH3, DNAJC6, ELAC2, EPB41, EPHA4, EPO, EYA3, FAM215A, FCAR, FETUB, FLJ13224, GABARAPL1,
GABRA3, GPM6B, GPR45, GRIA3, GRM4, H3C1, HAB1, HLA-DRA, HOXD13, HSD3B2, IL7, INTS15, IRF5, KCNAB1, KCNQ4, KIF1C, KIF3C, KLHL22, L3MBTL1, LLPH, MAB21L1, MAPK8, MORC1, MOXD1, MPDZ,
MTA2, MYH3, NDOR1, NFATC1, NR5A2, NRG1, NRP1, OCA2, PAX8, PDE4DIP, PMCHL1, POU1F1, PPP1R2C, PRDM12, PRRG2, PSORS1C2, PTPN12, QPCTL, RAB26, RAD51B, REG1A, ROR2, SCGB2A1, SERPINB13, SERPINE1,
SIGLEC1, SIGLEC8, SLC16A4, SOCS6, SPARCL1, SRPX2, SYNJ2, SYNPO2L, TAT, TFAP2B, TK2, TLE1, TM4SF1, TMEM140, TMSB4Y, TNFAIP1, TRIM2, TRO, TRPC1, TSHR, TSPAN2, TSR3, UCP3

Decreased expression (98):
PLA2G7, POLH, DSP, H2BC4, H1-5, GUCY1B2, CDY1, EFNA4, PIGQ, PRSS21, ZNF492, C4BPA, IBSP, FBXL2, QSER1, CLIP2, FRMD1, DCAF4, NOL10, C1QB, KIAA0408, DHRS9, TRIM49, RPAP1, PRDM1,
DGKG, A1CF, FER, OLFML2A, LY6G6C, MCTP2, IL3RA, TNFRSF13B, CHPF, FGF6, TNFRSF12A, PODXL2, PTPRS, NTN1, SNX15, ABCC2, DUSP2, APOBEC2, GNL3LP1, BGLAP, AUTS2, PADI1, INCENP, KRT8P12, ANXA2P3,
HOXA2, GAREM1, CD300C, USP53, PHC1, ZNF76, GABRA2, GPRIN2, HROB, HYMAI, SLC17A2, FAM131A, EGR3, DPYS, TTC23, EMILIN2, PLPPR1, PPP4R3B, SYNDIG1, TNRC6B, RARRES2, KIF3A, LTBP2, ALDOAP2, FLVCR2,
NPFFR1, OCM2, GRIP2, ERC2-IT1, ADTRP, THEM6, STAB2, SLITRK5, USP5, TMEM242, KANSL1L, STAG3L4, KRT9, SGMS1, CYP2W1, HPCA, ZFP37, HOXB9, GPR3, FOXD1, SNAPC2, SSBP3, ZNF442

Gene set: eticlopride-3056
